CPD003 PC3 6H-acetylcysteine-10.0
Homo sapiens, Enrichr library LINCS L1000 Chem Pert

Set type: genes differentially expressed after treatment with a drug or compound
Resource: https://clue.io/

Up-regulated or higher (45):
- ABHD4 (abhydrolase domain containing 4, N-acyl phospholipase B)
- ARIH2 (ariadne RBR E3 ubiquitin protein ligase 2)
- ASS1 (argininosuccinate synthase 1)
- ATPAF2 (ATP synthase mitochondrial F1 complex assembly factor 2)
- ATXN7L1 (ataxin 7 like 1)
- BABAM2 (BRISC and BRCA1 A complex member 2)
- BBS4 (Bardet-Biedl syndrome 4)
- BCAT1 (branched chain amino acid transaminase 1)
- BCL2L10 (BCL2 like 10)
- BGN (biglycan)
- CACNA1C (calcium voltage-gated channel subunit alpha1 C)
- CCHCR1 (coiled-coil alpha-helical rod protein 1)
- CCL18 (C-C motif chemokine ligand 18)
- CCNC (cyclin C)
- CD7 (CD7 molecule)
- CDH2 (cadherin 2)
- CENPM (centromere protein M)
- CISD1 (CDGSH iron sulfur domain 1)
- CMC2 (C-X9-C motif containing 2)
- CNNM3 (cyclin and CBS domain divalent metal cation transport mediator 3)
- CNPPD1 (cyclin Pas1/PHO80 domain containing 1)
- CUL4B (cullin 4B)
- CXCR3 (C-X-C motif chemokine receptor 3)
- DCAF13 (DDB1 and CUL4 associated factor 13)
- DNAJC22 (DnaJ heat shock protein family (Hsp40) member C22)
- EDA (ectodysplasin A)
- EEF1D (eukaryotic translation elongation factor 1 delta)
- EHD1 (EH domain containing 1)
- EIF2D (eukaryotic translation initiation factor 2D)
- ELK4 (ETS transcription factor ELK4)
- EPHA7 (EPH receptor A7)
- EPHB2 (EPH receptor B2)
- FCAR (Fc alpha receptor)
- FZD2 (frizzled class receptor 2)
- GNAQ (G protein subunit alpha q)
- HNRNPL (heterogeneous nuclear ribonucleoprotein L)
- PIN1 (peptidylprolyl cis/trans isomerase, NIMA-interacting 1)
- PPP2R3C (protein phosphatase 2 regulatory subunit B''gamma)
- PRKCQ (protein kinase C theta)
- RAI14 (retinoic acid induced 14)
- RETREG2 (reticulophagy regulator family member 2)
- TIMELESS (timeless circadian regulator)
- TMCO1 (transmembrane and coiled-coil domains 1)
- WASHC3 (WASH complex subunit 3)
- WDR26 (WD repeat domain 26)

Down-regulated or lower (55):
DUSP6, LAMB4, SHTN1, TMT1A, SLC26A1, TG, L1CAM, ZNHIT2, ACLY, MAPK13, ZNF787, MAPKBP1, ZNF783, ZNF79, ZNF10, TGFBR2, SMYD3, MARS1, ZNHIT6, CLN5, RACGAP1, TM4SF1, QTGAL, LOX, SLC7A6,
PTGES, TAPBPL, SYNRG, JMJD7, LMO4, CRB1, LOC100499177, DTX2, OR10J1, OPRM1, ZWILCH, LOC145678, SLC29A1, ATOSB, PLEKHH3, RREB1, ZNHIT3, BNIP3, KNG1, IDH1, ZNF33B, PPP1CA, KCNA10, GABBR2, TCTA,
AK2, ABCD3, MBD2, NRG1, CHM
